Screen: Cell-essential genes in KP-N-YS
Species: Homo sapiens
Database: BioGRID ORCS
Description: Genes with a Scaled Bayesian Factor (BF) greater than 0 were identified as fitness genes (hits) for this cell line in this CRISPR screen. The modified BAGEL analysis computed gene-level BFs by the sgRNAs by averaging them instead of summing them. A 5% FDR threshold was used.
Cells: KP-N-YS (Neuroblastoma Cell Line)
Setup: Timecourse, 14 Days
Phenotype: cell proliferation
Library: Human CRISPR Library v.1.1 (CRISPRn, knockout, Cas9)
Format: Pool, negative selection
Genes scored: 17995
Analysis: BAGEL
Hit criterion: Score.1 (Bayes Factor) > 0.0
Study: Behan FM (2019), PMID 30971826

Hits (1581):
PRAMEF5, LCE1E, RPS4X, RPSA, EIF3F, RBBP4, BIRC5, RPL32, ARL2, DYNLRB1, AURKB, NPIPA5, H2AC14, EIF2B5, CSE1L, FDPS, VMP1, H2BC3, TYMS, RPS7, EIF3B, TUBGCP4, ESPL1, PSMA3, RPL36,
RPL19, EIF4A3, SF3A3, SNW1, CKAP5, RPL17, NARS1, SRSF3, SF1, MFAP1, TUBB, ACTR10, TRIAP1, RPL36A, UBE2I, NUBP1, CCNK, COPS6, TIMM13, ALG1L1P, AQR, ERH, PLK4, RPS5, GPX4,
RPS11, RPS16, DNM2, RPL21, RPS12, PRAMEF6, PPP2CA, GINS4, POLR2A, SARS1, SNRPA1, RPL5, RRN3, TIMM9, TOP2A, RPA3, CHMP4B, EIF1, RPS27A, EIF2B2, NAA50, COPS5, SNRPD1, WDHD1, MCL1,
PHB2, RPL6, RPLP1, SRSF1, RPL18A, CIAO3, COPB1, RAN, EEF1A1, RPS19, VCX2, MARS1, H2BC15, CPSF3, MCM7, PLK1, USP17L5, SRSF7, SNRPE, SF3B5, RUVBL2, RPS3, RPS28, RPL34, RPL15,
RGPD6, PPWD1, POTEM, PLGLB2, KCNS3, FAM86B1, DHFR, YRDC, CDC27, PSMG4, KIF11, RPL7, PSMA2, RPL37A, POLR2B, TARDBP, MAT2A, UBL5, LONP1, ATP2A2, RCC1, RPL31, PRELID3B, YBX1, RPL13,
TTC1, ATP5F1A, MED11, DTL, XAB2, RPS15A, PRPF38A, KIF23, BANF1, DDX54, RPL27A, HSPA8, RPS20, SRBD1, ATP6V0C, TANGO6, NAT10, POLR3B, RPL3, CCNL1, SNRPF, OSGEP, CSNK1A1, ANAPC1, RPL26,
LSM7, EXOSC3, MAD2L1, SEM1, PRELID1, PKMYT1, POLR2G, ERCC3, QARS1, HMGCS1, CTDP1, SKIC8, POLD1, GAPDH, POP1, CCND1, ALG2, CIAO2B, OGT, PUF60, SMU1, CHCHD4, ORC6, NIFK, CHMP6,
POLR3A, ACTR1A, RFC5, GINS1, VPS25, NOP58, CDC16, SEC13, IARS1, DARS1, U2AF1, GARS1, WDR43, SNRPD3, USP39, TRNT1, SAE1, POP5, VARS1, TSR2, SACM1L, TONSL, SF3B3, XRCC5, EEF2,
TSLIG1, DDB1, GET3, MCM5, TCP1, PAK1IP1, RPS23, UBA52, POTEG, PRPF38B, CMPK1, RPS15, INTS9, PCNA, SEH1L, EIF3A, RBM17, DTYMK, RBMX, EXOSC6, SRP19, MED6, DHX9, WDR33, PGD,
CENPM, POLR2C, VCP, MAK16, DDX47, CWC22, RPL8, EIF6, SART3, CCNA2, LSM5, NCBP2, PDCD7, GTF3C5, PRPF19, SF3B4, PRMT1, RPL11, CDK1, HSPA9, SRSF2, LTO1, KARS1, PSMC3, SPC25,
GMPPB, ABCB7, ECD, RPS14, THOC2, DHX37, SF3B6, LYRM4, NUTF2, LSM4, TTC32, ELAC2, SYMPK, YY1, RPL13A, UPF2, EIF1AX, ATP6V0D1, MFN2, EIF3D, CENPA, LETM1, GTPBP4, GMPS, PPIL1,
VPS28, RRM1, NCAPD2, ANAPC10, AARS1, PSMB4, THG1L, BCL2L2-PABPN1, RACK1, UFD1, NCAPG, DKC1, NEDD1, CDC23, CDC20, GUK1, SUPT5H, IGBP1, RPS21, DMAP1, DDX20, TOP3A, MDN1, CARS1, RPL24,
TUBGCP3, EPRS1, HNRNPH1, HJURP, CHAF1B, PCID2, LUC7L3, PMF1-BGLAP, RBX1, EIF2B4, CHEK1, SF3B2, NPLOC4, RPF2, POLR2F, KAT8, KRTAP5-10, RSL24D1, POLR1F, RACGAP1, CIAO1, WDR70, ABCE1, ALDOA, CTR9,
RPL10A, PPP4C, SNRNP25, MED28, PSMC6, ELOB, TICRR, RPAP1, CCT8, FECH, RSL1D1, THOC5, MRGBP, HAUS1, PSMB3, LSM2, ALG1, PRC1, SOD2, NELFCD, DUT, SMG6, PRIM1, RPL22, ENY2,
TRMT112, DDOST, CTCF, GTF3C1, GINS2, SRSF11, CENPK, UTP15, RPLP2, EXOC5, TRAPPC2, GTF2A2, SIN3A, LSM3, NOL6, RPLP0, LARS1, EIF3I, DAD1, CLP1, PSMB2, SRP54, RPP38, PCBP1, IPO11,
THOC3, CDC5L, SEC61G, RBM25, ANAPC4, BUB3, MED20, YARS1, WDR25, MCM6, TARS1, RCL1, TTI1, VCY, SKP1, EIF5A, TFIP11, DYNC1I2, SNRPB, NHLRC2, RPS13, SNRNP27, NCBP1, GSPT1, SNRNP70,
BRF2, ARMC7, PSMA7, PHB1, H2BC7, AAMP, NUS1, SMC4, CAPZB, SUZ12, AFG3L2, ELP4, POLR2D, SLC35B1, NAPA, PMF1, PREB, NUP85, PHAX, BRF1, SF3A2, MAGOH, MCM2, PSMA1, TUT1,
RFPL4A, EIF2S3, PPIL2, ATP6V1A, COPA, BCAS2, TBCD, WARS1, VRK1, PPP1R15B, PSMB7, SNAPC4, TSG101, RRS1, SUPT6H, CDIN1, MEPCE, UTP20, RPL23, GTF2H2, TTC27, NSL1, TBC1D3F, PLRG1, NRDE2,
SLU7, MTBP, GTF3C2, KRTAP9-4, ATR, MED14, RANGAP1, RTF2, DDX10, GOLGA6A, ZPR1, RAE1, TRAPPC1, HCFC1, SNRPD2, ALYREF, RPS8, INTS11, ELOC, RFC3, CTNNBL1, DDX59, TXNL4A, SNRNP200, CDC45,
ARGLU1, ASCL1, GTF3C4, RPP21, ERCC2, NSA2, OPA1, WDR75, GTF2H2C, POLR1C, IMP3, POLR2H, USPL1, CDT1, U2SURP, DDX18, POLR2L, SAP30BP, SPDL1, UXT, HEATR1, PSMA5, DHX16, POLR3C, SUPT16H,
729574, PSMC4, ATP6V1D, RPE, HAUS6, CDC7, TMEM183A, CRCP, ALG11, GRPEL1, MCM3AP, MZT1, FARSB, ELL, RINT1, RRP9, RPL18, PKM, CPSF2, GPN1, SPOUT1, INCENP, TRAPPC3, ATP5MG, CDK11A,
FARSA, RBBP8, MED4, RPL4, SS18L2, EIF3J, PCF11, DDX56, DHX15, HAUS3, TIMM10, GRWD1, PRPF8, SAP18, SMC1A, USP10, POLR2I, SRSF6, TP53RK, MOB4, GGPS1, ETF1, UBAP1, UBTF, TUBGCP6,
CRNKL1, NRF1, NSF, EFTUD2, WDR35, PRR13, TUBA1B, CDC42, TRA2B, POLR2K, FDX2, UPF1, ISCU, CFAP298, WDR1, CUL3, DNAJA3, DYNC1H1, SNRNP40, MARCHF5, GTF2B, RFC2, NUDT21, SAMM50, SYS1,
RPS6, RRM2, NEDD8, ANKLE2, PSMD2, YAE1, MBTPS2, POLE2, MED31, H2BC9, SCFD1, PWP2, SNAPC3, SDE2, BUD23, GPN2, CENPN, PPA1, MED30, MPHOSPH10, TNPO3, PSMD13, RPA1, SRCAP, CPSF1,
PSMD14, TDP2, PSMA6, PAM16, LSM11, CDK6, EIF2S1, RIOK2, RPS18, RPS9, GGTLC2, KRR1, COPZ1, NUP43, POLR3K, LAS1L, MCM4, TERF1, GTF2E1, SF3A1, TXN, TOMM22, DDX41, CSTF3, NGLY1,
TRAPPC8, RABGGTB, EIF5, BCLAF1, H2AC16, ANAPC2, NIP7, ZBTB35, SNAPC1, DHFR2, ATP6V1H, GABPB1, INTS8, CDC37, COPS8, VPS37A, SOD1, DPH3, TOMM40, DSN1, EXOSC2, RPA2, NUP160, MRPS21, NUP98,
KANSL2, HAUS7, WDR36, IFITM3, PSMB5, EMC7, SDAD1, NCAPH, TAF6, SDHC, RPL38, RIOK1, HNRNPK, RNF113A, GET4, PES1, FIP1L1, GTF2A1, MVK, NKAP, KIN, TIMELESS, CDC73, RPL35A, KPNB1,
NUF2, TBCA, HGS, TMA7, UTP25, ELP3, SPCS3, TUBA1C, RBBP6, SEPHS2, AFG2B, CENPW, TRRAP, PDRG1, COPE, FCF1, POLR2E, COPS2, POP4, SPCS2, UBA2, ESCO2, TPI1, PNKP, PSMD3,
YJU2, PPAN, RNGTT, DIMT1, RPL27, AIFM1, NUP155, LCE1F, MED22, EXOSC7, NELFB, SNF8, PHOX2B, POLR1B, RPL30, DHDDS, GNB1L, MMS22L, CDK9, ALG14, ACIN1, UTP6, SSU72, FNTA, TRMT5,
PSMC1, WDR18, SGO1, DNAJC19, TOP1, DCTN5, EIF1AD, PPP1CB, RRP1, VCX, TUBGCP5, NOP2, TUBGCP2, FBXO5, HDAC3, AHCTF1, CCT7, SRP68, RBBP5, PSMG3, USP5, DUXA, AFG2A, INTS2, SMC2,
POLD2, DDX11, TXNRD1, HSP90B1, DNLZ, RPL14, NOB1, RPL7A, XRN1, CHAF1A, BYSL, CDC123, URI1, MAX, CDAN1, PPP1R7, PSMB6, SMG7, RFC4, THAP1, COX17, KRTAP5-6, PRPF4, TUBG1, CDC26,
PSMD1, NELFA, DCTN3, NOC2L, SRD5A3, SLC39A7, SBDS, MVD, ELP2, MCRS1, PFDN2, NRBP1, XRCC3, PISD, ASH2L, BRIX1, NOL10, UTP18, EIF3C, HINFP, MTREX, H2BC11, RPS10, DDX21, VDAC2,
EIF3G, TRAPPC11, HUWE1, PAXBP1, RPL7L1, EIF2B3, H2BC4, ISL1, TOPBP1, RFT1, CDK7, NUDT4, GEMIN5, NDOR1, BET1, ATP6V1B2, SFPQ, EXOC1, TELO2, PSMA4, GTF2H1, GEMIN8, CSNK2B, OIP5, EWSR1,
GEMIN6, SLC25A3, CCT6A, EIF3CL, POLA2, ORC1, RPL23A, ATP6V1C1, DCTN2, SRRT, CCDC59, MMS19, TRAPPC5, RPL35, EXOSC9, NUP88, MBTPS1, DDX51, NAA15, BCL2L1, CCNH, GTF3C3, UBA1, EXOSC4, MAD2L1BP,
EIF4G2, POLD3, SSRP1, RPS24, RNPC3, U2AF2, CRIPTO, GPKOW, ZBTB11, IDI1, CENPE, STX18, NUBP2, ORC4, EXOC2, NAPG, COPG1, PTPN11, ISCA2, PAFAH1B1, NMD3, ATP5F1B, NUP133, H2BC6, PNN,
MCM3, NAA20, HAUS4, ZNF574, EBNA1BP2, IMP4, TSC22D2, UBB, TRIM49D1, DBR1, NDC1, NOP56, NDUFAB1, SYF2, DHX8, DLST, CDC6, BMS1, DDX39B, FPGS, HNRNPC, MTOR, MRPS28, GOSR2, NOL7,
RARS1, SNRPG, H2AC15, H3C14, CENPC, TAF10, MRPL34, PSTK, SMG1, LTV1, RABL2A, RRP7A, ADAT3, KIF14, DDX49, RPP30, HARS1, AMD1, POLR3F, COX20, SNAPC5, ALG13, AK4, CHERP, LCE1A,
PPIL4, RTCB, INTS1, MTHFD1, NOP14, KRTAP21-1, USP9X, NAA38, ATF6, INTS12, EXOSC8, H2BC13, POMP, EIF3M, ZNF335, ATRIP, PSMC2, CCT3, PDCD6IP, SETD1A, NPAT, TLK2, UTP4, CDK12, DDX24,
UBA3, TIMM22, GTF2H3, CTPS1, MED27, DIS3, POLR2M, ESS2, TADA2B, IST1, AP2S1, MYBBP1A, TRIM49, MRTO4, CCT5, MRPL17, RAMAC, PPP1R2, GPN3, BNIP1, CSTF1, EIF4A1, PPIA, UBAP2L, SMARCB1,
EIF3E, EXOSC5, NOL9, NAA25, DNAJC17, NOM1, RPL12, NPM1, FAM86C1P, EEF1B2, ATP6V1E1, BUB1B, PLEKHG2, LCE2A, PTMA, ARCN1, GFER, ERVW-1, CHD4, SMARCE1, HAUS5, GBF1, H2AC17, ARIH1, RPAP3,
DDX46, ISY1, CEP192, POTEJ, ANAPC5, MAPRE1, GNL3, HSP90AB1, TAF1, NUP205, GET1, RPN2, HAUS2, XRCC2, UQCR10, MAGEA2, METTL17, OGDH, LSM14A, MED12, PDSS1, NVL, PABPC1, BRD4, SOX11,
DR1, BCL2, MRPL41, H2AC6, GINS3, SNRPC, TRPM7, MARS2, BARD1, BOP1, RBM19, RHOQ, ZBTB17, GABPA, NHP2, STT3A, MED21, RMP64, ZNF705D, POTEF, LSM10, MED17, POP7, VIRMA, TPRKB,
PSMD12, PPP4R2, LSM6, STAG2, RPF1, KRTAP4-11, PCGF1, HSPE1, MRPS14, APC, NUDC, TAF2, FSAF1, HAUS8, KRTAP9-6, POLA1, ZNF492, SPC24, DSCR4, WDR12, HEATR3, POLR3E, NOC4L, HMGB3, NUP214,
SUPV3L1, LSG1, UQCRQ, MTPAP, SLC7A6OS, CPSF6, PRPF39, DBF4, GPS1, SSB, NDUFB9, ELP1, VHL, YARS2, PPIE, BAK1, SMS, GLRX5, MIS18A, DNAAF5, GPHRA, ATP6AP1, NGDN, NDC80, CTAG1B,
SKP2, PNPT1, EIF2S2, BDP1, ZFP36, ICE1, COG3, TTK, ELOF1, HNRNPL, KANSL3, KRTAP5-1, SMARCA5, TAF1B, RPAP2, AKIRIN2, ATAD5, PIK3C3, BACC1, ZNG1A, DNAJC9, GOT2, SMAD4, CDK2, HSD17B12,
GTF3A, SCGB1C1, ZCCHC9, FDFT1, ZNG1C, TPX2, HTATSF1, NOTCH2NLA, CEBPZ, GEMIN7, HMGCR, TINF2, ZNF407, NUP62, KIF4A, RIC1, PPP1R8, DNTTIP2, DDX27, KNTC1, CFAP20, AP1S2, RMP24, PSMD7, POTEI,
OTOP1, NOP9, SPDYE1, QRSL1, MRPS34, UTP11, ATP13A1, GTF2F1, WAPL, NAE1, RNPS1, ACVR2B, COG1, PABPN1, TCOF1, BCCIP, VPS13D, UQCRH, ALG10B, TAF13, GEMIN2, TAF7, TSEN2, CHD1, POLE,
NLE1, UBA6, H2AZ1, CIT, NUP107, ELP5, SNRNP35, TRMT61A, USP37, PGAM4, INO80, RAD1, NAA30, KRTAP5-11, COA7, DHX35, ATXN10, HAPSTR1, RPP40, EGR2, VPS18, IMPDH2, BUD31, TKT, SINHCAF,
NDUFS8, INTS4, RBMX2, NIPBL, ARPC4, WDR5, POLR1D, NDUFA8, THAP5, TAF8, MUC20, CIAPIN1, IARS2, MIX23, PNISR, HSPD1, MASTL, PMPCA, TAF12, RPN1, TTI2, FNTB, H3-4, NUP50, USP8,
ISCA1, PCBP2, MIS18BP1, SDHD, MAD2L2, ZNF217, MAU2, CTU1, LIN52, TFB2M, ZNF830, GEMIN4, ANLN, GFPT1, DONSON, NOPCHAP1, PWP1, EIF3K, THOC1, ATXN7L3, SMAD7, LGALS9, YJU2B, WBP11, FAR2,
RPS19BP1, INTS3, DMRTC1, SUPT4H1, EIF3L, RTTN, MOCS3, RTF1, SLC33A1, MAGED4, ACTR8, AP2M1, THOC7, KRT86, NUFIP1, OSTC, ACVRL1, GTF2E2, EEF2KMT, SETD2, PSMD6, EXTL3, NDUFAF4, WDR82, TSR1,
PRPF40A, XPO1, ADSS2, SGF29, OSBP, NDUFB7, EXOC3, SSX2, CLNS1A, AASDHPPT, PPP2R1A, CACTIN, TMA16, SRRM1, INTS7, SRP9, RPTOR, NDUFS5, RASA4, MRPS35, SSX4, PMPCB, MRPS27, NOP16, YPEL5,
TRMT10A, UQCRFS1, RNF168, EXOC8, RRP15, PSMB1, RPP14, ANAPC11, MRPS24, EIF4E, BORA, GNL3L, DPY30, LCMT1, USP7, IGLON5, FAM32A, ZC3H13, MRPS16, EMC3, WDR55, VCF2, INO80B, NDUFA6, PPCS,
NDUFB3, USP36, DGCR8, TRMT6, LCE2C, NOP53, RANBP3, NUCLEOLIN, SNAPC2, FUBP1, KEAP1, CDC40, IPO7, H3C13, LAGE3, TGS1, RFPL4AL1, FDXR, CRKL, AHCY, SRPRB, PSG5, LIMS3, CCDC107, AK6,
PBX1, NDUFA11, ACTG1, NFU1, NDUFV1, DCTN6, PDPK1, TMEM242, VDAC1, DDI2, NDUFA13, TBL1XR1, SNAPIN, RBM8A, SRSF10, PNO1, MBTD1, KDM1A, XPOT, ACTR6, YKT6, ATP5F1D, GTF2F2, PTMS, TEX10,
MED9, KRTAP12-4, POTEE, WBP1, PIGY, EFL1, UNC50, TFAM, ZNF320, DNM1L, RBSN, MT1E, MREG, NAA35, MRPL46, RAD51D, AFF4, NUP93, SPRTN, TBCB, PRPF6, H2BC8, IREB2, RAD17, HSCB,
UBQLN4, NELFE, SUGT1, EMC4, OLA1, CINP, HUS1, MRPS10, ATP5PO, RAD21, TADA3, HAND2, TOR1AIP2, MRPL55, NUTM2F, SKA1, SENP6, NUP153, CENPT, PARL, KGD4, SRFBP1, DAP3, AURKA, WEE1,
YTHDC1, WDR48, UQCRC2, FARS2, TUFM, WDR3, NAA10, ATP6V1F, FAM25A, FNBP4, USP17L10, DNMT1, H4C1, NDUFAF8, LDHA, NFYA, DHX36, AKR1B15, EFNA3, POT1, RAC1, CWF19L2, SRP14, SMG8, TCERG1,
PPP1R14B, PA2G4, UPK3BL1, PHOX2A, LDB1, DNAJA1, ABT1, CLSPN, STIL, MRPL50, SSBP3, ZNF236, ORC5, MAFG, DEXI, SLC38A2, NDUFS7, TMED10, MRPL57, DRD5, NDUFB8, MRPS11, HIRA, AIRIM, RAB14,
MRPS18A, TAF1C, ARID4B, TCF4, AMY1B, COX5A, NUMA1, CNOT1, SLC25A38, CAB39, RNMT, SLC20A1, POTED, ATP5PF, HMGA1, SLC3A2, SART1, NDUFS1, BRD7, CCT4, DMAC1, CITED2, PGGT1B, EP400, HEXIM1,
PTPN23, SEC63, CROCC, H2AJ, FAM91A1, INTS10, TIMM29, TRMT10C, MRPL9, FAM133B, BUB1, RSPH9, ATP5PD, ISY1-RAB43, SEPSECS, KMT5B, WDR7, RBMXL1, RTN4IP1, TTF2, PRDM10, PGP, TBCC, PPP2R3C, RPL26L1,
SPRR1B, ZMIZ1, MCTS1, ZNHIT1, SAR1A, ZNF559, ZC3H8, NDUFS2, GABARAP, KCNJ9, UBR5, NOL8, PIM1, ULBP2, CD3D, DOLK, UQCRC1, ZNHIT2, KLRC4, TIMMDC1, TUBB2B, FKBP1A, FAM168A, PRB1, LAMB4,
XRN2, WTAP, KMT2B, HIKESHI, TRAM1L1, MRPL36, CEP290, UBE2Q1, DDX52, LANCL3, ARPC3, MCMBP, KAT5, MIS12, RSPH10B2, LIN28B, RGPD2, NDUFC2-KCTD14, CYCS, MYCN, DEFB103B, PIGC, E4F1, ATP5MGL, EP300,
H2AC12, SUGP1, NFS1, PRB4, SFSWAP, MRPL45
